Organism: Homo sapiens
Source: Enrichr library LINCS L1000 Chem Pert
Set type: genes differentially expressed after treatment with a drug or compound
Resource: https://clue.io/

Up-regulated or higher (79):
- CCDC92 (coiled-coil domain containing 92)
- ZNF93 (zinc finger protein 93)
- KBTBD11 (kelch repeat and BTB domain containing 11)
- BMP8A (bone morphogenetic protein 8a)
- ZNRF4 (zinc and ring finger 4)
- NPM1 (nucleophosmin 1)
- NAV2 (neuron navigator 2)
- AGL (amylo-alpha-1,6-glucosidase and 4-alpha-glucanotransferase)
- ARID4B (AT-rich interaction domain 4B)
- GNG5 (G protein subunit gamma 5)
- AP3S2 (adaptor related protein complex 3 subunit sigma 2)
- ARHGAP33 (Rho GTPase activating protein 33)
- IGF1R (insulin like growth factor 1 receptor)
- PRKAG2 (protein kinase AMP-activated non-catalytic subunit gamma 2)
- AKAP6 (A-kinase anchoring protein 6)
- ZP2 (zona pellucida glycoprotein 2)
- PMP22 (peripheral myelin protein 22)
- GRIN1 (glutamate ionotropic receptor NMDA type subunit 1)
- ADCYAP1 (adenylate cyclase activating polypeptide 1)
- KIF5C (kinesin family member 5C)
- TOR1AIP1 (torsin 1A interacting protein 1)
- EIF5A (eukaryotic translation initiation factor 5A)
- MRM2 (mitochondrial rRNA methyltransferase 2)
- ZRSR2 (zinc finger CCCH-type, RNA binding motif and serine/arginine rich 2)
- DENR (density regulated re-initiation and release factor)
- EPHA3 (EPH receptor A3)
- NPBWR2 (neuropeptides B and W receptor 2)
- HTRA1 (HtrA serine peptidase 1)
- EPS8 (EGFR pathway substrate 8, signaling adaptor)
- GALK1 (galactokinase 1)
- CH25H (cholesterol 25-hydroxylase)
- ANXA2P2 (annexin A2 pseudogene 2)
- TGM2 (transglutaminase 2)
- CGREF1 (cell growth regulator with EF-hand domain 1)
- DAPK1 (death associated protein kinase 1)
- ADCK2 (aarF domain containing kinase 2)
- ANXA2P1 (annexin A2 pseudogene 1)
- HAX1 (HCLS1 associated protein X-1)
- POLR1HASP (POLR1H antisense, pseudogene)
- ACKR4 (atypical chemokine receptor 4)
- IL13RA1 (interleukin 13 receptor subunit alpha 1)
- RGS9 (regulator of G protein signaling 9)
- TNK2 (tyrosine kinase non receptor 2)
- TMPO (thymopoietin)
- DBF4 (DBF4-CDC7 kinase regulatory subunit)
- HBB (hemoglobin subunit beta)
- GLUL (glutamate-ammonia ligase)
- KLC2 (kinesin light chain 2)
- ZNF839 (zinc finger protein 839)
- ARHGAP32 (Rho GTPase activating protein 32)
- CD6 (CD6 molecule)
- CYTH1 (cytohesin 1)
- PPARG (peroxisome proliferator activated receptor gamma)
- HEATR1 (HEAT repeat containing 1)
- DICER1 (dicer 1, ribonuclease III)
- FAM149B1 (family with sequence similarity 149 member B1)
- GDI2 (GDP dissociation inhibitor 2)
- CLDN15 (claudin 15)
- ZZZ3 (zinc finger ZZ-type containing 3)
- DHRS12 (dehydrogenase/reductase 12)
- ASF1B (anti-silencing function 1B histone chaperone)
- TSEN2 (tRNA splicing endonuclease subunit 2)
- CFH (complement factor H)
- C5 (complement C5)
- APOC4 (apolipoprotein C4)
- ADCY9 (adenylate cyclase 9)
- CRY2 (cryptochrome circadian regulator 2)
- TRIM13 (tripartite motif containing 13)
- DMWD (DM1 locus, WD repeat containing)
- WWOX (WW domain containing oxidoreductase)
- ZNHIT1 (zinc finger HIT-type containing 1)
- PLEKHH3 (pleckstrin homology, MyTH4 and FERM domain containing H3)
- ZZEF1 (zinc finger ZZ-type and EF-hand domain containing 1)
- HSD17B11 (hydroxysteroid 17-beta dehydrogenase 11)
- MAP1LC3B (microtubule associated protein 1 light chain 3 beta)
- IRS1 (insulin receptor substrate 1)
- IL27RA (interleukin 27 receptor subunit alpha)
- CLEC7A (C-type lectin domain containing 7A)
- TNS1 (tensin 1)

Down-regulated or lower (56):
FPGS, CEP85, SKIC2, AAK1, EIF4B, CENPC, DUT, ABCC8, HEY1, FKBP14, EAPP, ALDH6A1, AMDHD2, SGCB, C11orf71, HCG4B, H4C4, IFNA2, CCDC59, GP2, HLA-DMA, GPLD1, AURKA, CLEC16A, HUWE1,
STX1A, CAMK2A, ITGB2, LINC01565, AKR7A3, PPID, ZNF91, LPGAT1, DNTTIP2, ARL6IP4, HADHA, TBPL1, IL16, NOLC1, GFRA2, FXYD3, OXCT1, PRCP, TWF2, COL5A1, ETV5, ATF7IP, AICDA, RIOX1, BATF,
TERF2IP, STAT5B, ABCC6, DUSP4, SCP2, HLA-DRA

Gene set: CPC006 SKLU1 6H-tyrphostin ag 1478-56.78
